Gene list: RDH8
Species: Homo sapiens
Database: Harmonizome dataset LINCS L1000 CMAP CRISPR Knockout Consensus Signatures
Description: retinol dehydrogenase 8 (NCBI Entrez Gene Database, 50700)
Link: https://ncbi.nlm.nih.gov/gene/50700
Set type: gene perturbation
Association: gene-gene associations by differential expression of gene A following perturbation of gene B
Measurement: gene expression by L1000 assay

Increased expression (250):
AKR1B10, HSPB8, AKR1C3, FABP4, PMM2, MEF2C, GCNT3, HPGD, TSPAN7, SPINK1, SRC, GLS, XIC, PUF60, GPX3, ITGA3, OGT, TPD52, CRYAB, CAV1, TNFSF10, CASP10, PFKP, HSPA4L, SULT1C2,
PPL, BST2, PCSK5, AMDHD2, SYNM, COL14A1, CA2, MX2, ITGAM, UCHL1, EGR1, DUSP5, DNAJA3, PTP4A3, LUC7L3, ANK2, IFI27, BCHE, ATF3, MYOF, STK26, AZGP1, LDLR, RNPS1, CFD,
TSC22D2, TMEM100, CTSG, GSTP1, CX3CL1, FZD6, GAB2, KLK5, GJA1, GPATCH8, FZD5, ASNS, LGALS13, SI, NDNF, IRF8, ADAMTS5, MALL, GRB7, HSPA1A, CRABP2, HIPK3, PDZK1IP1, SPTBN1, MX1,
ZEB2, TM4SF20, YBX3, RIMS3, AKR1B1, FRS2, ADA, IRF1, JMJD1C, GARS1, PXDN, MTMR11, CX3CR1, CCL8, FOSB, RAPGEF2, GBP2, ADGRL2, LPCAT1, ADGRG6, PAM, PTGER4, CAV2, DDX3X, DGAT1,
CLEC2B, PLS1, CITED2, SLC39A14, HERC5, ARL14, AIM2, SERPINB4, STIP1, CYC1, SELE, CD200, SUPV3L1, MCAM, SPRY1, SERPINB1, IL32, LAMB3, CRCT1, SPAG9, TNFAIP2, MFAP5, ID4, TMEM135, TSPAN13,
OXTR, ARHGEF3, OSBPL10, DCLK1, RCAN1, ADCY7, ZMYM2, TGM1, MACF1, UBA6, SLC2A5, ZC3H12A, SOX11, IL36G, NCOA2, ELOVL4, IL13RA2, OGN, BCAT1, COL15A1, KRT14, ENAH, CHRDL1, TFF2, TM4SF4,
ATP2B4, SLC18A1, PI3, ZBTB35, CDIPT, SEMA3C, AHNAK2, ACTC1, RBM26, SLC7A1, GBP1, IMPA2, KLK8, NSG1, PROCR, STUB1, SCRIB, HACD3, MPPED2, ATF4, PLEKHM1, ABCG2, TMPRSS11E, CTH, DNAJA1,
CASK, HSPG2, RBMS1, PIEZO2, LGALS3BP, KRT81, MPDZ, FNBP1, MED1, CALCOCO2, RNF10, TARS1, CCL5, TNFRSF1A, MYO1B, ADCY9, FBXW7, GSDMB, PNMA1, MAP3K8, PLXDC1, CXCL11, DPP4, NKG7, BAZ2A,
PTGER3, ARHGEF12, REEP1, JUNB, GDE1, CDA, STAT6, DAPK1, PFKFB3, DNAJB6, SORBS1, GSAP, CARHSP1, MAP3K9, G0S2, SCPEP1, E2F2, HLA-DPA1, PTPRE, RTN4, PYGL, SLC38A1, CEACAM6, MCL1, PRKCH,
CD70, LGR4, PNMA2, AMOTL2, ALDH3B2, ME2, TRAK1, AKAP12, USP32P2, ADIPOQ, OGA, RUFY2, PPP1R15A, PLBD1, HSD17B2, CPE, RUFY3, C8orf33, DYNC1LI2, FUT9, CD36, MLLT11, MSN, KLK10, EPB41L3

Decreased expression (249):
RPS4Y1, CD9, LTF, LXN, SERPINA3, NRGN, LRRC17, GNAS, NEBL, TMEM158, ADD3, ZBTB18, RGS10, MEIS1, PPP3CA, SERPINA1, PCP4, OXA1L, IL7R, MAGEA3, LPAR1, THBS1, FAM171A1, RFTN1, NNMT,
ASRGL1, PRKACB, CEMIP, SLC27A2, S100A2, KCNJ2, IGFBP2, KRT5, TLR4, PCCA, DCXR, DACH1, ADK, ID1, FGFR3, ADCY1, TMT1A, MT1E, LTBP1, ZBTB16, GREM1, RGS4, FASN, NANS, FAM107A,
GLUL, INHBA, PLA2G7, EPHA4, EPHB2, ATP8A1, LAMP5, SERPINE2, ID3, TRAF5, CLDN10, MPZL2, LEF1, MTARC1, MICAL2, UBE2J1, C4BPA, FN1, PHYH, SERPIND1, NME5, DKK1, ROCK2, IGFBP5, KLRB1,
GGH, C1orf54, SDC2, BGN, EFHC2, AHSG, EVI2A, PRKCQ, GSTO1, PRPS2, MT1F, QDPR, CLU, FBLN5, MRPS33, SAT1, KDM5D, SLC15A2, TSPAN1, SPTSSA, SIM2, BTBD1, PECR, PF4, THYN1,
RBM3, SUCLG2, SLC26A2, APOC2, NR2F2, ASPN, LIMS1, ARL3, F3, NUSAP1, STAP2, NDRG2, GALNT1, PHLDA1, CD58, POLE3, LDOC1, COL6A3, CD52, AASDHPPT, NPY, CETN2, OLA1, PTPRO, MS4A1,
NPM3, ADAM9, SERPINF1, C11orf71, VDAC1, SLC39A8, BBOX1, TOMM20, AQP9, RPL14, MLF1, IL17RB, SSX2IP, HTRA1, HEY1, CAMK2N1, DMBT1, AKR7A2, OSBPL8, HMGB3, PPDPF, FST, CDH1, RPA2, IKBKE,
TPRKB, RPA3, RGS1, APOA2, SNHG32, ECI2, PASK, SKP2, FOLR1, LPXN, ACSL3, RBM34, CD4, DAB2, MCOLN1, MT1G, TFR2, RASGRP1, APOM, SHROOM2, TGFBI, TFCP2L1, PDE4A, HCRT, PCNA,
IFT46, TMEM204, PID1, ITIH2, COMMD8, NT5E, CIB1, SPOCK1, ACD, CDC20, CYP27A1, PAH, SORD, SLC44A4, SPARC, RGCC, PLIN2, JAG1, CRELD2, PLG, ZNF185, FAM162A, MB, TGFB1I1, FKBP5,
ABCC4, RAMP1, ACAT1, SEC11A, LYRM1, CRTC3, CLDN3, LGALS1, MEIS2, DNPH1, PRKAR2B, HAT1, ARHGEF40, OLFM1, IDH2, PXMP2, SNAP25, HSDL2, COPS2, NOX1, ANG, LGALS3, ARL6IP5, TMEM50B, THY1,
ROBO1, KCND3, MSMB, HSD11B2, PDIA3, SMYD3, SLC16A6, LIMCH1, TPPP3, TEX30, ALDH6A1, MMP7, UBR7, NGRN, ARHGAP22, AGTR1, NDUFB5, GJB1, SNAI2, CPA3, PDGFRA, CEL, CAPN3, TIMM8B
